Organism: Homo sapiens
Source: Enrichr library Proteomics Drug Atlas 2023
Set type: proteins whose abundance changes after treatment with a compound
Resource: https://www.nature.com/articles/s41587-022-01539-0

Up-regulated or higher (150):
- ACOT8 (acyl-CoA thioesterase 8)
- ADGRF1 (adhesion G protein-coupled receptor F1)
- ALG3 (ALG3 alpha-1,3- mannosyltransferase)
- BACH1 (BTB domain and CNC homolog 1)
- BAD (BCL2 associated agonist of cell death)
- BOK (BCL2 family apoptosis regulator BOK)
- BPTF (bromodomain PHD finger transcription factor)
- CAPN15 (calpain 15)
- CEMIP2 (cell migration inducing hyaluronidase 2)
- CENPL (centromere protein L)
- CEP290 (centrosomal protein 290)
- CEP55 (centrosomal protein 55)
- CIAO2A (cytosolic iron-sulfur assembly component 2A)
- CKM (creatine kinase, M-type)
- CMC1 (C-X9-C motif containing 1)
- CNOT6L (CCR4-NOT transcription complex subunit 6 like)
- COX11 (cytochrome c oxidase copper chaperone COX11)
- COX6B1 (cytochrome c oxidase subunit 6B1)
- CPE (carboxypeptidase E)
- CYTH3 (cytohesin 3)
- DCLRE1B (DNA cross-link repair 1B)
- DIXDC1 (DIX domain containing 1)
- DLG1 (discs large MAGUK scaffold protein 1)
- DOLPP1 (dolichyldiphosphatase 1)
- DPP4 (dipeptidyl peptidase 4)
- DTX3L (deltex E3 ubiquitin ligase 3L)
- E2F7 (E2F transcription factor 7)
- ERVK3-1 (endogenous retrovirus group K3 member 1)
- EWSR1 (EWS RNA binding protein 1)
- FBXL3 (F-box and leucine rich repeat protein 3)
- FBXW7 (F-box and WD repeat domain containing 7)
- FLYWCH1 (FLYWCH-type zinc finger 1)
- GABARAPL2 (GABA type A receptor associated protein like 2)
- GID8 (GID complex subunit 8 homolog)
- GLUL (glutamate-ammonia ligase)
- GPN3 (GPN-loop GTPase 3)
- GRAMD2B (GRAM domain containing 2B)
- GSDMD (gasdermin D)
- GTF3A (general transcription factor IIIA)
- GTF3C6 (general transcription factor IIIC subunit 6)
- HCFC2 (host cell factor C2)
- HDAC5 (histone deacetylase 5)
- HMGN1 (high mobility group nucleosome binding domain 1)
- HNRNPK (heterogeneous nuclear ribonucleoprotein K)
- HPSE (heparanase)
- HYLS1 (HYLS1 centriolar and ciliogenesis associated)
- ITPRIPL1 (ITPRIP like 1)
- KAT6B (lysine acetyltransferase 6B)
- KLHDC8B (kelch domain containing 8B)
- KLHL13 (kelch like family member 13)
- KLHL8 (kelch like family member 8)
- KLK6 (kallikrein related peptidase 6)
- KMT2E (lysine methyltransferase 2E (inactive))
- KMT5A (lysine methyltransferase 5A)
- LAMA5 (laminin subunit alpha 5)
- LCMT2 (leucine carboxyl methyltransferase 2)
- MAT1A (methionine adenosyltransferase 1A)
- MB21D2 (Mab-21 domain containing 2)
- MED18 (mediator complex subunit 18)
- MKNK2 (MAPK interacting serine/threonine kinase 2)
- MREG (melanoregulin)
- MTPAP (mitochondrial poly(A) polymerase)
- MTRF1 (mitochondrial translation release factor 1)
- N4BP2 (NEDD4 binding protein 2)
- NAA38 (N-alpha-acetyltransferase 38, NatC auxiliary subunit)
- NCKAP1L (NCK associated protein 1 like)
- NDEL1 (nudE neurodevelopment protein 1 like 1)
- NDFIP1 (Nedd4 family interacting protein 1)
- NDUFA5 (NADH:ubiquinone oxidoreductase subunit A5)
- NEK4 (NIMA related kinase 4)
- NLRX1 (NLR family member X1)
- NOP16 (NOP16 nucleolar protein)
- NOVA2 (NOVA alternative splicing regulator 2)
- NPNT (nephronectin)
- OBSL1 (obscurin like cytoskeletal adaptor 1)
- PALB2 (partner and localizer of BRCA2)
- PHF19 (PHD finger protein 19)
- PKMYT1 (protein kinase, membrane associated tyrosine/threonine 1)
- PLD6 (phospholipase D family member 6)
- POLK (DNA polymerase kappa)
- PPARGC1B (PPARG coactivator 1 beta)
- PPM1L (protein phosphatase, Mg2+/Mn2+ dependent 1L)
- PPP1R14C (protein phosphatase 1 regulatory inhibitor subunit 14C)
- PRKD1 (protein kinase D1)
- PRKX (protein kinase cAMP-dependent X-linked catalytic subunit)
- PUM1 (pumilio RNA binding family member 1)
- PUS7L (pseudouridine synthase 7 like)
- R3HCC1L (R3H domain and coiled-coil containing 1 like)
- RAC3 (Rac family small GTPase 3)
- RAPGEF1 (Rap guanine nucleotide exchange factor 1)
- RCOR2 (REST corepressor 2)
- REPIN1 (replication initiator 1)
- RFX2 (regulatory factor X2)
- RNF138 (ring finger protein 138)
- RPL26 (ribosomal protein L26)
- SENP7 (SUMO specific peptidase 7)
- SGMS2 (sphingomyelin synthase 2)
- SHROOM3 (shroom family member 3)
- SIGIRR (single Ig and TIR domain containing)
- SIRPA (signal regulatory protein alpha)
- SLC25A29 (solute carrier family 25 member 29)
- SLC2A4RG (SLC2A4 regulator)
- SLC39A8 (solute carrier family 39 member 8)
- SLC6A9 (solute carrier family 6 member 9)
- SLF2 (SMC5/6 complex localization factor 2)
- SNRPF (small nuclear ribonucleoprotein polypeptide F)
- SPCS2 (signal peptidase complex subunit 2)
- SRD5A3 (steroid 5 alpha-reductase 3)
- SUGCT (succinyl-CoA:glutarate-CoA transferase)
- SUSD1 (sushi domain containing 1)
- TAF1D (TATA-box binding protein associated factor, RNA polymerase I subunit D)
- TEAD1 (TEA domain transcription factor 1)
- TGIF1 (TGFB induced factor homeobox 1)
- TIFA (TRAF interacting protein with forkhead associated domain)
- TIMM9 (translocase of inner mitochondrial membrane 9)
- TMEM192 (transmembrane protein 192)
- TMEM39B (transmembrane protein 39B)
- TMEM41B (transmembrane protein 41B)
- TMEM9 (transmembrane protein 9)
- TOMM40L (translocase of outer mitochondrial membrane 40 like)
- TRERF1 (transcriptional regulating factor 1)
- TRIB1 (tribbles pseudokinase 1)
- TRIM37 (tripartite motif containing 37)
- TSEN15 (tRNA splicing endonuclease subunit 15)
- TTC21B (tetratricopeptide repeat domain 21B)
- TTLL5 (tubulin tyrosine ligase like 5)
- TYRO3 (TYRO3 protein tyrosine kinase)
- WNK2 (WNK lysine deficient protein kinase 2)
- ZBTB41 (zinc finger and BTB domain containing 41)
- ZBTB43 (zinc finger and BTB domain containing 43)
- ZC3HAV1 (zinc finger CCCH-type containing, antiviral 1)
- ZC4H2 (zinc finger C4H2-type containing)
- ZCCHC9 (zinc finger CCHC-type containing 9)
- ZFP37 (ZFP37 zinc finger protein)
- ZFP64 (ZFP64 zinc finger protein)
- ZFP91 (ZFP91 zinc finger protein, atypical E3 ubiquitin ligase)
- ZFYVE28 (zinc finger FYVE-type containing 28)
- ZHX2 (zinc fingers and homeoboxes 2)
- ZNF195 (zinc finger protein 195)
- ZNF22 (zinc finger protein 22)
- ZNF264 (zinc finger protein 264)
- ZNF267 (zinc finger protein 267)
- ZNF268 (zinc finger protein 268)
- ZNF317 (zinc finger protein 317)
- ZNF397 (zinc finger protein 397)
- ZNF551 (zinc finger protein 551)
- ZNF584 (zinc finger protein 584)
- ZNF669 (zinc finger protein 669)
- ZNF799 (zinc finger protein 799)
- ZRANB1 (zinc finger RANBP2-type containing 1)

Down-regulated or lower (141):
- ABAT (4-aminobutyrate aminotransferase)
- ACTBL2 (actin beta like 2)
- ACTN4 (actinin alpha 4)
- AGPAT4 (1-acylglycerol-3-phosphate O-acyltransferase 4)
- AK2 (adenylate kinase 2)
- ALPK3 (alpha kinase 3)
- ANKRD26 (ankyrin repeat domain 26)
- ANKRD39 (ankyrin repeat domain 39)
- ANO10 (anoctamin 10)
- ARG2 (arginase 2)
- ATXN1L (ataxin 1 like)
- AURKAIP1 (aurora kinase A interacting protein 1)
- AZGP1 (alpha-2-glycoprotein 1, zinc-binding)
- BCL10 (BCL10 immune signaling adaptor)
- BCL9L (BCL9 like)
- BLOC1S3 (biogenesis of lysosomal organelles complex 1 subunit 3)
- BTG3 (BTG anti-proliferation factor 3)
- CARD19 (caspase recruitment domain family member 19)
- CCDC117 (coiled-coil domain containing 117)
- CCDC158 (coiled-coil domain containing 158)
- CCDC85C (coiled-coil domain containing 85C)
- CD55 (CD55 molecule (Cromer blood group))
- CDA (cytidine deaminase)
- CDK2AP1 (cyclin dependent kinase 2 associated protein 1)
- CEPT1 (choline/ethanolamine phosphotransferase 1)
- CFAP36 (cilia and flagella associated protein 36)
- CHURC1 (churchill domain containing 1)
- CIRSR (corepressor of RBPJ and splicing regulator)
- CORO2B (coronin 2B)
- CPN1 (carboxypeptidase N subunit 1)
- CRTC3 (CREB regulated transcription coactivator 3)
- CYBC1 (cytochrome b-245 chaperone 1)
- DEAF1 (DEAF1 transcription factor)
- EMD (emerin)
- ENO1 (enolase 1)
- ENSA (endosulfine alpha)
- ENY2 (ENY2 transcription and export complex 2 subunit)
- F8 (coagulation factor VIII)
- FAM89A (family with sequence similarity 89 member A)
- FBRSL1 (fibrosin like 1)
- FKBP1A (FKBP prolyl isomerase 1A)
- FUBP1 (far upstream element binding protein 1)
- GCC1 (GRIP and coiled-coil domain containing 1)
- GDF15 (growth differentiation factor 15)
- GSR (glutathione-disulfide reductase)
- HBA1 (hemoglobin subunit alpha 1)
- HDGF (heparin binding growth factor)
- HMOX1 (heme oxygenase 1)
- HSBP1 (heat shock factor binding protein 1)
- IFIH1 (interferon induced with helicase C domain 1)
- IGFBP3 (insulin like growth factor binding protein 3)
- JPT2 (Jupiter microtubule associated homolog 2)
- JUN (Jun proto-oncogene, AP-1 transcription factor subunit)
- KCTD5 (potassium channel tetramerization domain containing 5)
- KDELR1 (KDEL endoplasmic reticulum protein retention receptor 1)
- KIAA0753 (KIAA0753)
- KIAA1191 (KIAA1191)
- KLF13 (KLF transcription factor 13)
- LAMP2 (lysosome associated membrane protein 2)
- LIPA (lipase A, lysosomal acid type)
- LRRC8D (leucine rich repeat containing 8 VRAC subunit D)
- MBP (myelin basic protein)
- MCRIP1 (MAPK regulated corepressor interacting protein 1)
- MED4 (mediator complex subunit 4)
- METTL9 (methyltransferase 9, His-X-His N1(pi)-histidine)
- MICB (MHC class I polypeptide-related sequence B)
- MID1IP1 (MID1 interacting protein 1)
- MLST8 (MTOR associated protein MLST8)
- MRPL50 (mitochondrial ribosomal protein L50)
- MTCH2 (mitochondrial carrier 2)
- MTF1 (metal regulatory transcription factor 1)
- MTHFD2L (methylenetetrahydrofolate dehydrogenase (NADP+ dependent) 2 like)
- NAAA (N-acylethanolamine acid amidase)
- NDST1 (N-deacetylase and N-sulfotransferase 1)
- NEIL1 (nei like DNA glycosylase 1)
- NIPA1 (NIPA magnesium transporter 1)
- NOMO1 (NODAL modulator 1)
- NOVA1 (NOVA alternative splicing regulator 1)
- OSTM1 (osteoclastogenesis associated transmembrane protein 1)
- PCDH1 (protocadherin 1)
- PDE3B (phosphodiesterase 3B)
- PEX19 (peroxisomal biogenesis factor 19)
- PHLDA3 (pleckstrin homology like domain family A member 3)
- PIH1D1 (PIH1 domain containing 1)
- PLCD1 (phospholipase C delta 1)
- PLEKHA3 (pleckstrin homology domain containing A3)
- PLEKHA8 (pleckstrin homology domain containing A8)
- POLH (DNA polymerase eta)
- PPP2R3A (protein phosphatase 2 regulatory subunit B''alpha)
- PRMT2 (protein arginine methyltransferase 2)
- PSAP (prosaposin)
- PSME1 (proteasome activator subunit 1)
- PXMP2 (peroxisomal membrane protein 2)
- PXN (paxillin)
- PYGO2 (pygopus family PHD finger 2)
- QSOX1 (quiescin sulfhydryl oxidase 1)
- QTRT1 (queuine tRNA-ribosyltransferase catalytic subunit 1)
- RAB3D (RAB3D, member RAS oncogene family)
- RCN1 (reticulocalbin 1)
- RGS19 (regulator of G protein signaling 19)
- RNASET2 (ribonuclease T2)
- RND3 (Rho family GTPase 3)
- RNF214 (ring finger protein 214)
- RPS25 (ribosomal protein S25)
- SFR1 (SWI5 dependent homologous recombination repair protein 1)
- SLC39A4 (solute carrier family 39 member 4)
- SLC44A1 (solute carrier family 44 member 1)
- SLC44A2 (solute carrier family 44 member 2 (CTL2 blood group))
- SLC5A6 (solute carrier family 5 member 6)
- SLC9D1 (solute carrier family 9 member D1)
- SNAPIN (SNAP associated protein)
- SNRPC (small nuclear ribonucleoprotein polypeptide C)
- SOD1 (superoxide dismutase 1)
- SRSF9 (serine and arginine rich splicing factor 9)
- STMN1 (stathmin 1)
- TACC3 (transforming acidic coiled-coil containing protein 3)
- TAF10 (TATA-box binding protein associated factor 10)
- TBC1D14 (TBC1 domain family member 14)
- TET3 (tet methylcytosine dioxygenase 3)
- TMEM161A (transmembrane protein 161A)
- TPM4 (tropomyosin 4)
- TRAPPC6B (trafficking protein particle complex subunit 6B)
- TSC22D4 (TSC22 domain family member 4)
- TSSC4 (tumor suppressing subtransferable candidate 4)
- UBXN1 (UBX domain protein 1)
- UQCC2 (ubiquinol-cytochrome c reductase complex assembly factor 2)
- UQCR10 (ubiquinol-cytochrome c reductase, complex III subunit X)
- VTN (vitronectin)
- WTAP (WT1 associated protein)
- YAP1 (Yes1 associated transcriptional regulator)
- YBX3 (Y-box binding protein 3)
- YIF1B (Yip1 interacting factor homolog B, membrane trafficking protein)
- ZGRF1 (zinc finger GRF-type containing 1)
- ZNF428 (zinc finger protein 428)
- ZNF431 (zinc finger protein 431)
- ZNF600 (zinc finger protein 600)
- ZNF646 (zinc finger protein 646)
- ZNF729 (zinc finger protein 729)
- ZNF823 (zinc finger protein 823)
- ZSCAN29 (zinc finger and SCAN domain containing 29)
- ZYX (zyxin)

Gene list: Paliperidone
